Genes Down-Regulated In HD Markers In hNSCs GSE34201
Homo sapiens, Enrichr library HDSigDB Human 2021

Study: GSE34201
Set type: gene signatures collected for Huntington's disease research
Resource: https://www.hdinhd.org/

Genes (51):
- EXO5 (exonuclease 5)
- EPN2 (epsin 2)
- CNTNAP3B (contactin associated protein family member 3B)
- RCAN1 (regulator of calcineurin 1)
- EYA1 (EYA transcriptional coactivator and phosphatase 1)
- DUS3L (dihydrouridine synthase 3 like)
- TIPE1 (TNF alpha induced protein 8 like 1)
- ZFP82 (ZFP82 zinc finger protein)
- MARCHF8 (membrane associated ring-CH-type finger 8)
- RBMS1 (RNA binding motif single stranded interacting protein 1)
- SYT11 (synaptotagmin 11)
- PCDHB5 (protocadherin beta 5)
- MYO19 (myosin XIX)
- ADGRF5 (adhesion G protein-coupled receptor F5)
- DOCK10 (dedicator of cytokinesis 10)
- CNTNAP3C (contactin associated protein family member 3C)
- BMP7 (bone morphogenetic protein 7)
- OLFM3 (olfactomedin 3)
- RPL39L (ribosomal protein L39 like)
- TOP3A (DNA topoisomerase III alpha)
- PCDH7 (protocadherin 7)
- GOLIM4 (golgi integral membrane protein 4)
- BOP1 (BOP1 ribosomal biogenesis factor)
- CTSC (cathepsin C)
- GPATCH4 (G-patch domain containing 4 (gene/pseudogene))
- ACSM2A (acyl-CoA synthetase medium chain family member 2A)
- PDZD2 (PDZ domain containing 2)
- FAM174B (family with sequence similarity 174 member B)
- ARHGAP24 (Rho GTPase activating protein 24)
- KCNQ1 (potassium voltage-gated channel subfamily Q member 1)
- CFLAR (CASP8 and FADD like apoptosis regulator)
- CNTNAP3 (contactin associated protein family member 3)
- CADM2 (cell adhesion molecule 2)
- FGF12 (fibroblast growth factor 12)
- FOLH1B (folate hydrolase 1B (pseudogene))
- FOLH1 (folate hydrolase 1)
- CELF2 (CUGBP Elav-like family member 2)
- GNL3L (G protein nucleolar 3 like)
- ELAVL2 (ELAV like RNA binding protein 2)
- IGFBP3 (insulin like growth factor binding protein 3)
- NEK6 (NIMA related kinase 6)
- PLD5 (phospholipase D family member 5)
- ZNF804A (zinc finger protein 804A)
- TTF2 (transcription termination factor 2)
- GABRB3 (gamma-aminobutyric acid type A receptor subunit beta3)
- INF2 (inverted formin 2)
- ACSM2B (acyl-CoA synthetase medium chain family member 2B)
- DGCR8 (DGCR8 microprocessor complex subunit)
- TBX1 (T-box transcription factor 1)
- CHST9 (carbohydrate sulfotransferase 9)
- ZBTB40 (zinc finger and BTB domain containing 40)
